Gene set: CPD002 MCF7 24H-modafinil-10.0
Species: Homo sapiens
Database: Enrichr library LINCS L1000 Chem Pert
Set type: genes differentially expressed after treatment with a drug or compound
Resource: https://clue.io/

Up-regulated or higher (83):
AKR1C3, ALDH7A1, APEH, ATOSB, ATP1B1, ATP5PF, CD163, CHAC1, CHIC2, COLGALT2, COPS7B, COPS8, COX7C, CPA2, CREBL2, CYP2E1, DTX2, ESR1, FAM234B, FOXM1, GABPB1, HUNK, ID3, ID4, IDH3G,
IFNA14, IFNA16, IGHMBP2, IL12A, IL16, IL22RA1, ITCH, ITGA2B, ITPR1, KPNA3, LAMP2, LASP1, LIN7A, LSM14A, MARS1, MIS18A, MLEC, MRM1, NOX1, NPAS2, NPM1, NPRL3, NR0B1, NR0B2, NRP1,
NTRK2, PGAM1, PIGF, PLXNB2, PPFIBP2, PPIA, PPP2R5D, PRAMEF11, PRDX3, PRPF18, PSORS1C2, PTMA, PTPN21, RELB, RTN3, SERPINA6, SHTN1, SIGLEC8, SOS2, SPICE1, TALDO1, TANC2, TAPBPL, TBC1D1, TRPM3,
TSKU, ZNF355P, ZNF821, ZNF83, ZWILCH, ZWINT, ZXDB, ZXDC

Down-regulated or lower (35):
ABHD2, ADCK2, ANAPC5, AP1M2, APOC4, APOOL, ARMC9, ASGR2, ASH1L, ATP13A3, ATP2A3, ATP6V0C, BFAR, BRCA2, CASP6, CCNC, CDC42EP1, CIB2, CTR9, CYP1A1, EDNRB, GAPDH, GHRHR, GP9, GREM2,
HCG4B, MLLT11, NOP14-AS1, PHKB, POLE2, RAB27A, SKIC2, SLC25A16, SNX11, SQOR
